# ketoprofen-4286

Organism: Homo sapiens
Source: Harmonizome dataset CMAP Signatures of Differentially Expressed Genes for Small Molecules
Set type: small molecule perturbation
Association: gene-small molecule associations by differential expression of gene following small molecule perturbation
Measurement: gene expression by microarray

Increased expression (100):
AADAC, ADAM22, ADAM23, AGXT, AKAP5, AMPD3, ARHGEF17, ARNT, ATP11A, C22orf46P, CBS, CD6, CD86, CEP250, CHRNA3, CHRNA6, CIC, CITED1, CLDN17, CLDN8, COMT, CSF1, CSPG4, CTSG, CYP2A7P1,
CYP4F12, CYRIB, DDX51, DNAJA4, DST, EFNB3, ERN2, ESR2, ESRRG, FASTKD4, FBXL18, FBXO4, FGF16, FGF18, GNRH2, GPNMB, GPR17, GREB1L, GRIP2, HS3ST3B1, ICOS, INE1, KCNF1, KCNQ3, KCNS1,
KIAA0485, LDB2, LOC100287387, MAP3K8, MED25, MMP16, MOBP, MSR1, MUC8, N4BP2L1, NCR2, NEK9, NFASC, NOD2, NYNRIN, OR52A1, OSBPL7, PKP3, PLD1, PLK3, PRAF2, PRODH2, PVT1, RECQL5, RFPL2,
RGS5, RHEB, RIMS2, RPH3A, RPS4Y1, RRP12, SEMA4F, SH3BP2, SIT1, SLAMF7, SLC16A4, SLC30A5, SLC9A2, SLC9A7, SLCO2A1, SMPX, SPARC, SYN3, TMT1A, UGT2B28, UPK2, VAMP1, ZC3H13, ZFP2, ZNF549

Decreased expression (98):
ABHD18 APH1B APOL6 ARID3B ARMCX2 AXIN1 BIRC3 C1orf159 C1QTNF1 C1S CATSPERZ CBL CBR4 CCDC25 CCDC71 CCDC9 CDK5RAP2 CRMP1 DECR2 DLL3 DMBT1 DNAAF2 DTX4 DUSP9 DZANK1
EGF EN1 ENTPD5 ERCC2 ERCC4 EXD3 EYA4 FKBP8 FOXN2 GALNT14 GBF1 GSK3A H4C4 HDAC11 HIVEP3 HOXA2 HYAL3 ITIH2 JHY JUNB KDM4D KIAA0319L KLHL25 KRT75 LRP2
LRRC61 MAGEA5P MAPK12 METTL22 METTL25B MMP3 MTNAP1 MYL9 NABP2 NME5 OSGIN1 PALM PCOLCE PELP1 PIEZO1 PLCG2 PLEKHO1 PLXNB3 POLL POLR3D PPDPF PRR15L PRR3 PRR4 QTRT1
RAB3IL1 RAD9A RHOBTB2 RNF31 RUNX1-IT1 SCAMP4 SLC25A21 SLC9A8 SMPD2 SSBP3 SUN2 SUV39H1 SYNGR3 TCEAL2 TFAP4 TLN1 TNRC6B VEGFB XAB2 ZNF254 ZNF358 ZNF778 ZYX
